# Interleukin-1 beta_mouse_embryonic fibroblasts from IRAK-4 kinase deficient mutants_GDS2641_ligand:60

Organism: Mus musculus
Source: Enrichr library Ligand Perturbations from GEO
Set type: genes differentially expressed after treatment with a ligand
Resource: http://www.ncbi.nlm.nih.gov/geo/

Up-regulated or higher (351):
Ier3ip1, Frmd4a, Ptn, Ptgs2, Col4a5, Crim1, Lratd2, Gm19579, Cep20, Csnk1a1, Txnip, Gadd45a, Dner, Dr1, Hbegf, Zfp422, Ppip5k2, Kctd9, Ddx17, Sertad2, Serpine2, Itpripl2, Wsb1, Rpl39, Rnd3,
Ssr3, Abcg2, Irf2bp2, Adam10, LOC100505062, Klf10, Tob1, Cav1, Cdca4, Cpne1, Rdx, Cnih1, Sec23a, Rnft1, Bcl10, Naa20, GM19420, Fubp3, Fam168b, Rsl24d1, Spry2, Smim3, Scd2, Gli3, Jun,
Hif1a, Fgf7, Ackr3, Ivns1abp, Arl6ip6, Nedd4, Sox11, Sash1, Bmp2k, Atxn1, Nfkbia, Eif2s3x, Col5a2, Ppp1cb, Ythdf3, Ppia, Lrch2, Ldlrad3, Psma5, Mex3b, Klf6, Eif4a1, Pip4p2, Ddx21, Lamp2,
Ythdf2, Ankrd50, Tubb5, Ctps1, Plcb3, Col12a1, Eif1a, Uap1, Fbxl3, Rnf150, Vasp, Ptges3, Tjp1, Zfp36l1, Aplp2, Hmgcs1, Prnp, Gas1, Fam107b, Tfdp1, Foxn2, Sertad4, Dse, Fndc3b, Acsl4,
Cxcl1, Alkbh5, Tmem47, Egr2, Hace1, Rab5a, Lrrc58, Dstn, Tmbim6, BC031181, Max, B230219D22Rik, 3110073H01Rik, Tm9sf2, Fibin, Serpina3g, Aspn, Plagl1, Rcn2, Sat1, Chsy3, Rock1, Ywhaz, Morc3, Crls1,
Hivep1, Larp1, Nfkbiz, Igfbp5, Srsf7, Zbtb1, Ddr1, Cnn3, Adam9, 3930401B19Rik, Zmat3, Morf4l2, 6820431F20Rik, Gsr, Zbtb18, Strn3, Eeig2, Mff, Zfp280c, Atad2b, Smim15, Nrg1, Mex3c, Amotl2, Rab8b,
BC094435, Rrn3, F2r, Fth1, Ube2q2, Ywhag, Asah1, Slc30a5, Calr, Copb1, Slc12a2, Gm5643, Rab33b, Manea, Sptssa, Smad1, Ier3, Thbs2, Rapgef2, Msn, Hnrnph2, Ell2, Gja1, H2az1, Ddx5,
Aga, Osbpl8, Lsm14a, Epha4, Arl8a, Snu13, Tram1, BC028454, Cdk8, Uba2, Rap2c, Canx, Ccl7, Coq10b, Rnf111, Foxc2, Tdg, Fat1, Dnajc3, Tceal8, Ep300, Pja2, Tasor, Mat2a, Zdhhc5,
Rasa2, Ppp4r2, Klhl2, Actr3, Yy2, Tmeff1, Nfkbie, Tusc3, Skil, Egr1, Hnrnph1, Tceal9, Lsm14b, Fosl2, Pcnp, Tead1, Arl8b, Ifrd1, Tes3-ps, Nucks1, Pdk4, Maged2, Gadd45b, Hmga2, Fat4,
Arf4, Dennd2b, Thbd, Ptp4a2, Cmpk1, Ddx6, Ccl2, Fas, A130040M12Rik, Smad7, Hipk3, Yipf4, Serp1, Gpc4, Kbtbd2, Exoc5, Chsy1, Marcks, Vcl, Rap1b, Zfp26, Rc3h1, Adam19, Zbtb41, Hoxc4,
Pdcl, Ets2, Myadm, Slc71a2, Ctnnd1, Dusp22, Pfn1, Cstf2t, Rab6a, Isg20l2, Zfp275, Secisbp2l, Qrich1, Defa31, Sec24a, Tmed9, Ccn1, Ereg, Tmed7, Septin11, Eda2r, Fst, Clic4, Fos, Fbxl14,
Tspyl1, Acbd5, Gm13430, Ptma, Cd44, Morf4l1-ps1, 4633401B06Rik, Abce1, Tmem123, Rcn1, Ewsr1, Rnf44, D030029J20Rik, Vgll3, Ndfip1, Actr2, 2610005L07Rik, Cat, Nfe2l1, Ralb, Noct, Robo1, Pmaip1, Nudcd2, Hmgb1,
Spcs1, Pkd2, Atf1, Gnai3, Tnfaip6, Plekhf1, Rps6-ps2, Irf2, Sdc4, Actb, Mat2b, Mzt1, Otud1, Sh3bgrl, Capza2, Csde1, Sgms2, H3f5, Ust, Klhl9, Arhgap29, Cbfb, Arrdc3, Fbn2, Spp1,
Septin7, Tnks2, Cdc42, Cbx3, LOC100504952, Prkar1a, Cep170, Cpeb4, Esyt2, Errfi1, Lamtor5, Raph1, Mcm4, Sgk1, Cdh11, Tpbg, Impact, Rab10, Phldb2, Mcl1, Cyp1b1, Wwtr1, Rbms1, Serpine1, Vcam1,
Rheb

Down-regulated or lower (249):
Rpl6, Bmp4, Atp5mk, Arl3, LOC100503055, Malat1, Psmc4, Fau, Tpm2, Snhg6, Plec, Zfas1, Cd81, Gpx8, Nckap1, Mknk2, Gm10293, Gm10335, Pgd, Tuba1a, Hspa4, Ndufa13, Igfbp7, Ap2m1, Ifitm2,
Eef1b2, Rps7, Dsel, Hadh, Anp32b, Eno2, Tgfb1i1, Rpl17, Flna, Rps11, Rps12, Asns, Atp5pd, Ndufa5, Tmsb10, Cox7a2, Rps18-ps6, Cox6c, Rpl35, Fkbp9, Rpl34, Anapc4, 5830408B19Rik, Zcrb1, Lgals1,
Cox6b1, Rps21, Nnt, 2410006H16Rik, Col4a1, Rps5, Tax1bp3, Hmgn1, Aldoa, Gm6793, Rps8, Uqcc5, Gm12508, Fam98a, Rpl13a, Tma7, Neat1, Rps17, Adrm1, Atp5f1e, Prr13, Rps23, Rpl23, Polr3gl, Vasn,
Rpl36, Rpl31-ps12, Pfdn5, Rplp0, Fmod, A530017D24Rik, Brd9, Actg2, Mgp, Ero1a, Rps27rt, Psat1, Cryab, Ubr5, Rpl11, Hdgf, Psmb7, Rpl38, Gm2710, Ywhab, Fus, Rpl18a, S100a4, Idh3g, Ubc,
Idi1, Rpl14, Brk1, Rpl22, Ttc13, Tnmd, 1110038B12Rik, GM19586, Tcp1, Abracl, Limd1, Sh3bgrl3, Hexa, Pgrmc2, Zfc3h1, Nsa2, Rpl27a, LOC100048552, LOC100504949, Pgrmc1, Pomp, Nudt3, Rps6-ps4, Gapdh, Rpl10,
Tram1l1, Gpc1, Pacsin2, Pgam1, Rps28, Rexo2, Uba52, H2bc13, Hcfc1r1, Cep170b, Hars1, Pam16, Pdgfa, LOC100505027, Tubb2b, Rpl35a, Ndufb11, Cd24a, Rpl37a, Rpl26, Rpl13, Sppl3, Rpl23a, Nr2f6, Myl6,
Adgrl2, Acat2, Gm10709, Srp19, Rpl8, Rpl36al, Ltbp2, Eif1, Uqcrh, Upf1, Rps26, Cdk2ap1, Aggf1, Rplp1, Exoc4, Rps20, Atp6ap2, Rtraf, Mfge8, Nexn, 9530086O07Rik, Rpl10a, S100a6, Rps24, Psmd6,
Eno1b, Rps27a, Snrpe, Dhcr7, Lyrm4, Rpl4, Cnn2, Mbd6, Gm3150, Gm6402, Selenow, Rps29, Nbdy, Tmub2, Rpl28, Gm5526, Atp5mc3, Rps3a1, Rin2, Rps19, Rpl18, Gm10268, Pebp1, Rps10, Akap12,
Bud31, Prdx2, Rpl14-ps1, Rpl19, Rpl17-ps10, Rpl21, Htra1, Efemp1, Sec61b, Psmb5, Cox6a1, Rps14, Capn2, Ss18l2, Gm5805, Cst3, Igf2bp2, Hspa8, Elob, Mrpl52, Atf5, Rpl37rt, Eef1a1, Ctbp1, Cntd1,
Atp5po, GM20253, Dek, Col1a1, Gdi2, Man1c1, Ckap4, Hacd1, Gm7536, Rpl36a, Rplp2, P4hb, Col4a2, Rps15, Emc3, Lrp1, Bgn, Tmod1, Higd1a, Ftl1, Thbs1, Ccdc59, Gm10269, Eef2

Study: GDS2641
